# PIP5K1A

Organism: Homo sapiens
Source: Harmonizome dataset CM4AI KOLF21J CRISPRi Gene Perturbation Atlas
Set type: gene perturbation
Association: gene-gene perturbation associations by differential expression of gene A following perturbation of gene B
Measurement: gene expression by RNA-seq

phosphatidylinositol-4-phosphate 5-kinase, type I, alpha.  (NCBI Entrez Gene Database, 8394)

Increased expression (227):
FABP9 MUC5B NNT TUBB1 TLX2 GPR20 HCRTR2 TRIM73 C9orf72 GSTM2 GSTM5 PDZD9 PLVAP SLC26A4 PI16 SPAM1 CELF6 HES7 RIMBP2 DDN PTGER2 CACNG1 LCN10 DEFB105A EMCN
RNASE6 RNASE7 BTBD19 SMCO1 CYP4B1 NRSN1 INTS1 CPLX3 LGALS4 OR51L1 CD68 SOWAHB TMEM40 IL2RB ACOT12 AVP CAPS CD38 LY6S HTRA4 TMIGD1 PDF SLC2A7 TRIM31 ACSL5
PAPOLB DOK7 GIPC3 BTBD3 EIF2S3B EXOC1L NHERF4 EZHIP STPG3 H2AC1 RTL5 CCDC198 VSIR ZNF705B LRRC3C CCR7 PCDHA3 RAB44 ACTL8 IL36G PVRIG SPDYE6 FAM3D TBX20 LOC107986837
MAGEB2 ITK PIWIL1 TBX5 AWAT1 TLR7 NHLRC4 SIM2 OR51B5 NXPE1 ACR PGR KCNC2 FGR TMEM150B HUS1B KCNA7 CPN2 CIDEA ALDH3B1 FCN3 GPR50 RFPL1 FZD1 CCDC27
KCNV1 STMND1 DES CD53 PIH1D2 KLHL6 ARR3 SPHKAP BTNL3 SULT1E1 ZNF132 CTRB1 PSG3 AKNAD1 RBBP8NL KCNA1 EBF2 KLK4 NPPA HK3 EPO OR2L3 LRRN4 ADAM29 CNGB1
ANXA1 DRC1 MMP10 NKPD1 TMEM255A MUC16 KLK6 GALNT5 DKK2 CRTAM PLGLB2 CNR2 GPR150 PAGE2B FITM1 LMOD2 APOL6 GCM2 CCDC185 CETP PIK3R6 KCNH3 LRRC31 ADAM18 FCAR
COX7B2 CLCNKA PARP8 ABCC3 FPGT DPF3 ADGRE3 DRAXIN ABHD2 TMA7 MOGS BIK UNC13A TBC1D23 PIM3 C19orf53 VSNL1 PRKCE RAB7A HS3ST3B1 FAM240C KCNC4 CPNE4 MRTFA RABGGTA
CFAP20DC CYYR1 OCRL CSTF3 BFSP1 NUDT10 METAP2 HACD1 TNPO1 PBX3 PIK3CA EBNA1BP2 RIPOR3 SUMF1 BLMH PAAF1 KLHL20 RNF7 LHX1 SERPINE3 HAX1 TMEM120B KIRREL2 HLA-DOB DAPL1
CDNF ACSBG2 PCDHGA7 BTBD17 CD52 CMTM1 TENM3 LRCH1 PTGFRN BEGAIN PRKAB2 TKFC PFKL RIC8A MPND BCL7A SH2B1 AP3S2 GEMIN2 NDST3 ATOSA FAM161A CRACD ISM1 ACOT8
MBD2 ITPR3

Decreased expression (118):
FAM229A, ZBTB42, SERPINA10, WBP2NL, PAQR6, AZIN2, MAPK11, FAM153A, SCRG1, PFKFB2, SVEP1, NAT16, TICAM1, GDNF, MOGAT1, GAD1, LCN15, TNS4, FGF8, CA3, TMPRSS11E, GREM2, CLCNKB, SLC28A1, PCDHB15,
SRRM1, SLC12A1, TTC16, PGLYRP1, SERPINI2, CFAP61, SCNN1D, IL1R1, KLB, GFY, TMEM225B, ACP4, RASAL1, ZNF181, MYOT, CATSPERT, MYH13, RHPN1, LTBP2, CHADL, ITGA5, VASH1, CARD14, AURKC, LAT,
FAM43A, DNAJC9, PSMD2, VPS29, MRPS25, CLPSL1, RBM8A, AASDHPPT, TEX264, NME8, PNMA3, C2orf42, NGEF, GDPD1, CDH12, ABHD17B, RNF212, YPEL5, YWHAG, ITM2B, ABCC10, ABR, HIRIP3, WDR62, BBS10,
TXLNA, RGS14, MYC, RPS23, NDFIP2, HS6ST2, PDIA3, FLNC, RRAGD, ZFP62, GRK5, ZNF157, IL7, SLX9, ZNF396, UPK1A, DCLRE1C, SP140L, ASB8, EID3, LPAR6, CNTNAP1, SMKR1, PKD1L3, HLA-DQB1,
CCDC77, RNF25, AUNIP, MMS22L, TMEM250, PIP5K1A, GMPS, AKAP9, AP4E1, DLG1, RNF187, ZIK1, H4C4, FDPS, SMN2, CCDC159, KIAA2013, MLLT1
